Gene list: Ornidazole_HepG2/C3A
Species: Homo sapiens
Database: Harmonizome dataset Tahoe Therapeutics Tahoe 100M Perturbation Atlas
Description: Ornidazole perturbation in HepG2/C3A cell line (Tahoe Therapeutics)
Set type: drug perturbation
Association: gene-drug perturbation associations by differential expression of gene following drug perturbation
Measurement: gene expression by RNA-seq

Increased expression (100):
ERRFI1, LRMDA, APOB, FNDC3B, FN1, AFDN, RALGAPA2, SAMD4A, SPTBN1, VEGFA, MYH9, PLCB1, ELL2, MDM2, MAP4K4, PTTG1IP, MACF1, DSCAM, BHLHE40, TNS1, GBE1, SMAD3, SORL1, ITGA2, EPAS1,
VPS54, TRIO, GPAM, RBM39, RPL3, HIVEP2, ATXN1, PLOD2, LRRTM4, C3, ITGB1, RERE, CFB, DENND4A, NEDD4L, ROBO1, ZMIZ1, UBR4, NFAT5, ARHGAP9, RB1CC1, EIF3A, ACSL4, SESTD1, SF3B1,
ZFAND3, NKD1, PLEC, NRIP1, EEF2, MALT1, FAT1, CAMTA1, HS2ST1, MSI2, DCBLD2, IGF2R, PTPRM, FMNL2, FLNB, IGF1R, PRELID2, CCNY, DSPP, PUM2, NEDD9, DOCK4, TBC1D8, HIF1A, TNFAIP3,
ABCA1, KRT8, PTPRN2, EEF1A1, CEP250, ZEB1, WAC, PTP4A1, IQSEC1, ABI1, JAK1, WNK1, EML4, HNRNPA1, DENND1A, PTK2, WTAP, PRAG1, SLC41A2, TBC1D22A, IL4R, CYTH1, RAPGEF1, WDFY2, KDM7A

Decreased expression (100):
SERPINA1 SERPINA3 MT2A IGF2 GAPDH TPT1 FTL AKAP12 TIMP1 RPS6 SERPINE1 APOA2 AHSG TMSB10 ENO1 RPS8 RPL35A HMGA1 RPLP2 RPS24 RPLP1 SCD RPL34 RPS19 CP
GPC3 RPL37A ISG15 RPLP0 RPL31 RPS14 RPS29 RPS5 IFI6 RPL12 APOA1 AMBP PLIN2 RPL11 IFITM1 PTMA RPS13 HSP90AA1 MARCKS S100A9 RPL23 RPL32 CAMK2N1 GNAS HSPD1
IER3 UBC RPS21 TM4SF1 CPE LYZ RPS27A RPS23 HLA-A ATP1B1 FBF1 RPS25 RPS11 FTH1 EIF5B RPL19 EIF2AK2 RPL28 RPL27A JUN HSP90AB1 APOE RPL9 IFITM3 RPL26
CST3 RPL36 ATP5F1E MAP1LC3B PCBP2 PDIA3 LDHA PSMA7 RPL8 MX2 RPS12 ACTG1 PFN1 TPM4 VIM STAT1 CTSD POTEF ANKRD1 ARIH1 CYB5R3 BSG TRAM1 EIF2S2 EIF1
